Set: BRD-K02240568
Species: Homo sapiens
Database: Harmonizome dataset LINCS L1000 CMAP Chemical Perturbation Consensus Signatures
Set type: small molecule perturbation
Association: gene-small molecule associations by differential expression of gene following small molecule perturbation
Measurement: gene expression by L1000 assay

Increased expression (189):
MICB, H2BC21, TM7SF2, SELENBP1, USP11, EIF2AK2, CT55, CTNS, GRN, MFAP3L, ZMIZ2, ATP6V0E1, PLEKHB2, LCMT1, SEC24B, GMPR, MIOS, DDI2, KLHL25, DDX24, PPP1R7, SEPHS2, HGD, ALG6, COASY,
SLC25A4, TATDN2, RAP1GAP, PLA2G2A, ATP6AP1, ZNF862, URGCP, STARD7, USP1, WDTC1, EPB41L5, TMEM97, RETREG2, VPS26A, PRAF2, BAG6, UBA1, PPP2R5A, NEU1, WIPI2, TAX1BP1, OFD1, VPS41, CSN1S1, CYB5R3,
SCAMP3, POLR2B, PHKG2, PYHIN1, STUM, CCPG1, RNASEL, IRX5, GCNT2, SRF, FDFT1, ODC1, CASP3, TTC39A, KCTD13, APMAP, GFOD3P, MMP3, CALCOCO2, ATG9A, ANKZF1, MS4A5, H2AP, UBQLN2, MKLN1,
FAXDC2, CLASP2, CLN3, PRKCZ, CD6, INTS15, DOP1A, ALAS2, HDLBP, KLHL26, RAE1, FBXO7, RNMT, UGT8, CUL4B, IL10RA, BNIP3, ATP6V0B, MARCHF8, KATNA1, TRPV1, ATG2A, TMCO1, EPB42, RUBCN,
ZDHHC7, SFT2D2, NARF, COG5, CDIPT, TUBB2B, CDK16, TPP1, SKIC2, APOH, SNX2, ZPBP, SNRNP200, ATG4B, CABYR, PRKAA2, TENT4A, NRDC, ARHGAP17, KDM4A, PASK, KIFBP, SETX, GPR137B, RNFT2,
MDK, TOMM70, C14orf132, PIR, NAPG, PDK3, GALR1, VASH2, GBP2, STK38, ATOSB, AEBP1, ENPP4, FBXO22, NFATC2IP, TERF2IP, SLC38A7, OGFOD2, ZNF672, ENPP1, RTN1, MARCO, RBM10, VKORC1, LUC7L,
SARAF, AMBP, ARFGAP2, SQSTM1, NENF, CCNJ, G6PD, PCK1, SNX11, MAOB, COBLL1, CLSTN1, BLCAP, HLA-DRB6, NLGN4X, SOX5, AP2A2, TRIP12, MBNL1, FARP2, COQ8A, SLC35A2, SERPINA3, CYB5R1, HBQ1,
TBPL1, NELL2, SH3BGRL3, PKNOX1, SLAMF1, NDUFB11, GLB1, EGF, GRIK2, RNF40, COMP, GAPDHS, EFNB3, MAPKAPK2

Decreased expression (196):
AGL, TIMM13, NRIP2, LDB2, HGF, RPL26, SNRPE, STARD8, ENTPD1, BBOX1, RGS5, MRPL9, SLC22A13, LCP2, LSM7, OR2H2, CTBP1, ADAMTSL3, MRPL3, C1QBP, FAM174C, PLCL1, RHO, REXO2, FAIM,
B9D1, KCNA3, ERGIC3, DERA, KBTBD11, UCK2, ADGRE2, RIPPLY3, AGPS, MRPS7, MSI1, ATP11A, FAM216A, LAMC1, ATP5MC3, RPS17, GNL3L, NDUFB6, ZNF395, PGF, PDCD5, RAPGEF3, FLT1, SNX7, VDAC1,
C10orf95, ATF1, CDC42SE1, SDHD, CHRM5, TBR1, CA7, MRPL46, EFEMP2, GPR20, RC3H2, GABRA1, CCND2, HTN3, FHL2, NOL11, CNIH3, APRT, RPP14, KCNJ15, SLC6A3, PRDX3, FANCL, SYDE1, ACYP1,
KHDRBS2, CDC42EP1, RAD50, SLC17A3, TPI1, STRN3, EFCC1, MRPL19, SRP72, EIF3J, ARHGEF38, PLSCR4, HTN1, MRPL24, PFDN4, SLC18A1, FBN2, CHCHD3, SSBP1, CZIB, RNF128, KCNJ8, WDR43, FDX1, IRAK3,
COQ9, CD28, MLLT11, PAM16, DDT, SUCLG2, MRPS22, NDUFB3, SLC28A1, TFEB, SEPHS1, DYSF, MAG, VENTX, IGF2-AS, UGGT2, PFN1, ARHGDIG, PHAF1, PAXIP1, ATP5ME, RPL35, GKN1, PUS7, ACKR2,
CHST11, NTF3, FXN, MYC, CPN1, A4GNT, DUSP1, ARAP3, C12orf43, TZMP1, CYREN, NDUFAF4, GPR3, DARS1, IARS2, INTS13, ZNF221, LRIT1, LY6H, DDX47, TCERG1, MAIP1, TLE5, LARGE1, QTGAL,
ETV6, SUGCT, AKT3, HK2, RMND1, NPHS2, SLC2A3, PDPR, ZMYM2, PNO1, MRPL23, HAO2, PCGF3, TNS3, PIN4, IVL, MLLT10, MRPL58, MCM4, COTL1, UGT2B28, LRRC37A4P, MRPS28, NPR3, DCHS2,
ITGAX, CHRNB3, WDR12, TOMM22, LRIG2, RABEPK, MRPL13, MINDY3, NOC3L, RAI14, IGFALS, MRPL57, MRPL11, TTC22, ZFR, CDK18, ESRRB, RPL26L1, ARHGDIB, RWDD3, STOML2
